Gene list: SD-6-035-A6
Species: Homo sapiens
Database: Enrichr library LINCS L1000 Chem Pert Consensus Sigs
Set type: genes differentially expressed after treatment with a drug or compound
Resource: https://maayanlab.cloud/sigcom-lincs/#/Download

Up-regulated or higher (244):
ATP10A, SPRR1A, ADGRG6, EYA1, LMO3, DCBLD2, FKBP1B, CHRNA3, GAS1, TMEM47, SLC34A2, SLCO4A1, DCLK1, MRPL15, TFF1, LXN, ISL1, REC8, FOXG1, SLC30A1, MAP3K2, HOXB2, HSPG2, E2F2, GNAS,
FABP4, TXNIP, KDM5D, SRC, ENPP1, S100A2, MCOLN1, TAGLN3, LAMP5, TCF4, KCNS1, HNRNPL, PSMA1, GTF2I, THBS2, CDSN, SCNN1A, PPP4R3A, ATP10B, IRS2, COL10A1, DAPK1, VDAC1, TPBG, SRSF4,
NR2F6, RDX, EDAR, EIF5A, ZNF586, UCHL1, SLC26A2, KRT18, SIRT3, CEACAM5, PLAT, RARRES2, NPIPB3, HNRNPD, HMGCS1, PCDH9, PARVA, CD207, PSMA7, SULT1B1, SPINK5, KLK11, MUC4, SNRNP40, CENPF,
SFTPC, CD36, TYR, DDX3Y, FHL1, CD200, SPOCK1, ESR1, SLC16A1, CD1B, PPP3CA, PGC, TCIM, TGFBI, MAP7, ZBTB20, ATP7A, EIF5, MUC5B, ME2, PTGS2, MTCL1, RPS4Y1, PKP1, PTK6,
LPL, KLF6, DNAJC12, FGA, KCNE4, STT3A, MYH11, FADS2, RGS17, SCEL, SULF1, COMP, FADS1, SSR3, HEATR1, AEBP1, CD1A, IER3, EIF1AY, KLK13, AQP8, HLA-DQA1, PTBP3, AHNAK2, GNMT,
TPD52L1, PXDN, FABP5, CDC20, AXL, ID4, TMSB15A, PTGIS, PXMP2, CHRDL1, CASP2, LRRC15, SCUBE2, NNMT, PSMD11, EPHA2, STEAP3, PON1, CDK9, MOXD1, TFF3, PAN2, SPTLC2, ARTN, ESRP1,
ALCAM, GPA33, FHL2, HSD17B6, SEL1L3, SQLE, ALOX15B, HMGB2, TRA2A, PUF60, UGT2B15, PNN, CPT1A, RASA4, EIF2S3, PCP4, SLC35F2, SFTPA2, YWHAH, DLC1, CALCA, U2AF1, IMPA2, DCT, ADGRA3,
LMNB1, RBP1, ZC3H4, FUS, ANXA1, NR1H2, KIAA0753, HMGB3, PTPN13, UBA6, SORBS3, PLN, ID1, NXPE4, SORBS1, METAP2, PPT2, GAL, PRR11, SRSF1, PLEC, INHBB, EPHX3, GRP, HPGD,
CD1E, CDH2, PHKA1, MAP3K1, COL11A1, MICAL2, BMP6, FZD6, SYBU, CGA, SFTPB, MYH10, FKBP5, MALL, NUTF2, TLE4, KCNMB1, CXCL14, PSMC3, KLK10, PSMB2, CNPY3, HAUS2, TAGLN2, RGS4,
RMND5A, GPRC5A, SLC27A2, MICALL1, NREP, IVL, TWIST1, WASF1, DPYSL3, TSPAN13, RAD23B, MXD1, AP1S2, PBX3, SLC19A1, ADGRG2, GPM6B, HMBOX1, AQP1

Down-regulated or lower (243):
A2M, ABI1, ABL1, ABLIM1, ADAM9, ADAMDEC1, ADAMTS5, ADD3, AGA, AGRN, AKR1B1, AKR1C3, AKR7A2, ALOX5AP, AREG, ARF3, ARHGEF3, ATOX1, ATP6V0E2, ATP6V1E1, BCL2A1, BCL2L1, C1QA, C3AR1, CALM3,
CALML4, CAMK2N1, CAT, CBLB, CCDC85B, CCL20, CCL4, CCL5, CCNB1IP1, CCND2, CD27, CD44, CD52, CD74, CDC42, CDC42BPB, CES1, CHMP4A, CHUK, CIB1, CLCA2, CLEC2B, COG5, CRELD2, CREM,
CRYBG1, CSRP2, CSTA, CXCL1, CYP1A1, CYP1B1, DAB2, DAP, DEFA4, DIPK1A, DLD, DMXL2, DNAJB9, DRC9, DYNLT1, EIF1AX, ENC1, ENO2, ENPEP, ENPP2, ENTPD1, EPHX1, EVI2A, F2R, FABP6,
FAH, FBXO11, FEZ1, FGFR4, FRMD4B, FTH1, G6PD, GALC, GALNT1, GALNT10, GALNT3, GCLM, GIMAP6, GNG11, GNS, GPR137B, GPR65, GRB7, HIGD2A, HNMT, HSPA4L, IFI27, IFI44, IFNG, IFRD1,
IL17RB, IL18RAP, IL32, IL6, IQGAP2, ITGAM, ITGAV, ITK, ITM2A, JMJD6, KCTD12, KDM6A, KRT14, KRT7, LETMD1, LGALS3, LHFPL6, LITAF, LLGL2, LMO4, LTBP3, LUM, LY96, MAF, MGAM,
MICB, MKNK1, MMD, MMP3, MMP9, MS4A3, MT1E, MT1F, MT1X, MXRA7, MYO6, NDRG1, NGRN, NHERF1, NINJ2, NIP7, NKG7, NMT2, NPC2, NQO1, NRP1, NUP85, NUPR1, NXT2, ORC5,
ORM1, PAH, PALLD, PCSK1N, PDGFRA, PFKFB3, PFN2, PGAM1, PIEZO1, PIK3CD, PIK3IP1, PIP4K2A, PKM, PLEKHB2, PLPP3, PLTP, PNKP, PPP1R16B, PRKCD, PRKD3, PSMD10, PSPH, PTGDS, PTGER4, PTN,
PTPN4, PTPRG, PUDP, QPRT, RAB29, RAB33A, RAD51AP1, RASSF2, RBM34, REG1A, RGS1, RGS13, RORA, S100A11, S100A9, SAMSN1, SCPEP1, SDHAF3, SGMS1, SH3YL1, SLC25A4, SLC2A3, SLC31A2, SMAD7, SMARCA2,
SNCA, SNX3, SOCS1, SPATA20, SQSTM1, SRGN, SRPK2, SSBP2, STAG3, STK17A, STXBP6, SULT1C2, TBC1D31, TBC1D4, TCEAL9, TCTA, TFRC, TIGAR, TIMM9, TMT1A, TNFAIP3, TNFSF10, TOX, TSNAX, TSPAN12,
TUBA4A, UBE3C, UCP2, VAMP1, VAMP7, VEGFA, VNN1, WASHC4, WASL, WBP2, WDR37, WDR45B, WT1, XCL1, ZIC1, ZNF267, ZNF277, ZNF395
